Phenylephrine (hydrochloride)_BT-474
Homo sapiens, Harmonizome dataset Tahoe Therapeutics Tahoe 100M Perturbation Atlas

Phenylephrine (hydrochloride) perturbation in BT-474 cell line (Tahoe Therapeutics)

Set type: drug perturbation
Association: gene-drug perturbation associations by differential expression of gene following drug perturbation
Measurement: gene expression by RNA-seq

Increased expression (100):
- HMGCS1 (3-hydroxy-3-methylglutaryl-CoA synthase 1)
- ACSS2 (acyl-CoA synthetase short chain family member 2)
- IGFBP5 (insulin like growth factor binding protein 5)
- ATP1B1 (ATPase Na+/K+ transporting subunit beta 1)
- NDRG1 (N-myc downstream regulated 1)
- HSP90AB1 (heat shock protein 90 alpha family class B member 1)
- PTMA (prothymosin alpha)
- B2M (beta-2-microglobulin)
- GRB7 (growth factor receptor bound protein 7)
- TOP6BL (TOP6B like initiator of meiotic double strand breaks)
- RAB6A (RAB6A, member RAS oncogene family)
- HSP90AA1 (heat shock protein 90 alpha family class A member 1)
- ZFP36L1 (ZFP36 like 1 zinc finger CCCH-type)
- FTH1 (ferritin heavy chain 1)
- RPS6KA3 (ribosomal protein S6 kinase A3)
- APLP2 (amyloid beta precursor like protein 2)
- TCN1 (transcobalamin 1)
- ERO1A (endoplasmic reticulum oxidoreductase 1 alpha)
- ENO1 (enolase 1)
- INSIG1 (insulin induced gene 1)
- CEMIP (cell migration inducing hyaluronidase 1)
- LRRFIP1 (LRR binding FLII interacting protein 1)
- GPRC5A (G protein-coupled receptor class C group 5 member A)
- SLC38A1 (solute carrier family 38 member 1)
- GAPDH (glyceraldehyde-3-phosphate dehydrogenase)
- TMEM165 (transmembrane protein 165)
- INPP4B (inositol polyphosphate-4-phosphatase type II B)
- KIF16B (kinesin family member 16B)
- FDPS (farnesyl diphosphate synthase)
- GRB10 (growth factor receptor bound protein 10)
- TPM3 (tropomyosin 3)
- NRIP1 (nuclear receptor interacting protein 1)
- DYNLRB1 (dynein light chain roadblock-type 1)
- FOXO3 (forkhead box O3)
- NFKBIA (NFKB inhibitor alpha)
- ARHGAP29 (Rho GTPase activating protein 29)
- ITCH (itchy E3 ubiquitin protein ligase)
- LASP1 (LIM and SH3 protein 1)
- ANKRD36C (ankyrin repeat domain 36C)
- TMSB4X (thymosin beta 4 X-linked)
- WASL (WASP like actin nucleation promoting factor)
- SET (SET nuclear proto-oncogene)
- P4HB (prolyl 4-hydroxylase subunit beta)
- SEMA3C (semaphorin 3C)
- ELOVL5 (ELOVL fatty acid elongase 5)
- IDI1 (isopentenyl-diphosphate delta isomerase 1)
- PDIA3 (protein disulfide isomerase family A member 3)
- TOM1L1 (target of myb1 like 1 membrane trafficking protein)
- AREG (amphiregulin)
- LMAN1 (lectin, mannose binding 1)
- FAM13A (family with sequence similarity 13 member A)
- P4HA1 (prolyl 4-hydroxylase subunit alpha 1)
- MSMO1 (methylsterol monooxygenase 1)
- TSC22D2 (TSC22 domain family member 2)
- TOB1 (transducer of ERBB2, 1)
- SEC23A (SEC23 homolog A, COPII component)
- CXCL8 (C-X-C motif chemokine ligand 8)
- SMAD3 (SMAD family member 3)
- ADAM17 (ADAM metallopeptidase domain 17)
- BNIP3L (BCL2 interacting protein 3 like)
- YWHAB (tyrosine 3-monooxygenase/tryptophan 5-monooxygenase activation protein beta)
- TTC3 (tetratricopeptide repeat domain 3)
- COPB1 (coat protein complex I subunit beta 1)
- SCD (stearoyl-CoA desaturase)
- ITGA2 (integrin subunit alpha 2)
- UBA6 (ubiquitin like modifier activating enzyme 6)
- BCAS1 (brain enriched myelin associated protein 1)
- TENM2 (teneurin transmembrane protein 2)
- RNF24 (ring finger protein 24)
- USO1 (USO1 vesicle transport factor)
- TMEM41B (transmembrane protein 41B)
- S100A6 (S100 calcium binding protein A6)
- ESRP1 (epithelial splicing regulatory protein 1)
- ANXA5 (annexin A5)
- STAT1 (signal transducer and activator of transcription 1)
- GOLPH3 (golgi phosphoprotein 3)
- TPD52 (tumor protein D52)
- BBX (BBX high mobility group box domain containing)
- FNBP1 (formin binding protein 1)
- PBX1 (PBX homeobox 1)
- PLEKHF2 (pleckstrin homology and FYVE domain containing 2)
- BZW1 (basic leucine zipper and W2 domains 1)
- MUC6 (mucin 6, oligomeric mucus/gel-forming (gene/pseudogene))
- RNMT (RNA guanine-7 methyltransferase)
- CALR (calreticulin)
- IFI6 (interferon alpha inducible protein 6)
- NCAM2 (neural cell adhesion molecule 2)
- EIF2AK3 (eukaryotic translation initiation factor 2 alpha kinase 3)
- KTN1 (kinectin 1)
- SERPINA3 (serpin family A member 3)
- RAB22A (RAB22A, member RAS oncogene family)
- DSCAM (DS cell adhesion molecule)
- VEGFA (vascular endothelial growth factor A)
- DSTN (destrin, actin depolymerizing factor)
- SEC24A (SEC24 homolog A, COPII component)
- GBP2 (guanylate binding protein 2)
- DGKD (diacylglycerol kinase delta)
- MYO6 (myosin VI)
- ELF3 (E74 like ETS transcription factor 3)
- SLC12A2 (solute carrier family 12 member 2)

Decreased expression (100):
CATSPERB, NEDD4L, ZMYND8, CDK12, NAMPT, THSD4, CEP250, ACACA, ALCAM, TRPS1, EHMT1, ATAD2, SLC7A2, NEBL, FNDC3A, EFNA5, RPL23, SRCIN1, PTK2, PTPRN2, RIMS2, DNAH14, S100P, SHROOM3, CLTC,
PAWR, RUNX1, TRAPPC9, GMDS, NCOA3, PRRC2B, VMP1, HIPK2, LUC7L3, STRN3, EXOC4, TBC1D8, RPL19, WWC1, TRIO, HSPA5, SEPTIN9, PATJ, ACSL1, PRRC2C, OSMR, UBAP1, PITPNC1, OLA1, TMC5,
MBOAT2, FNDC3B, SMYD3, RARRES1, DPYD, ANXA2, ATP1A4, DNAH5, GLCCI1, CCND1, ASPH, TC2N, CYP1B1, SGMS1, CLIP1, MED13L, MT2A, PSMD3, FAF1, PIK3R3, NCOA6, VPS13B, PPP6R3, KRT86, ARF1,
ZBTB16, IL1RAPL2, MICAL2, EIF3H, AHCTF1, YAP1, UBE2E2, NTN4, GPCPD1, DIAPH1, DENND1B, IMMP2L, MTUS1, GPHN, SETX, INTS6, NFIA, SPIDR, MCL1, RAB7A, ITFG1, HUWE1, NIPBL, DYRK1A, CWC25
